Rostral Neuron-Enriched Genes PMID20071532
Mus musculus, Enrichr library HDSigDB Mouse 2021

Study: PMID:20071532
Set type: gene signatures collected for Huntington's disease research
Resource: https://www.hdinhd.org/

Genes (25):
- Cnpy1 (canopy FGF signaling regulator 1)
- Cthrc1 (collagen triple helix repeat containing 1)
- Dmrtb1 (DMRT-like family B with proline-rich C-terminal, 1)
- En1 (engrailed 1)
- En2 (engrailed 2)
- Fst (follistatin)
- Gjd2 (gap junction protein, delta 2)
- H2ac12 (H2A clustered histone 12)
- H2ac13 (H2A clustered histone 13)
- H2ac22 (H2A clustered histone 22)
- H2ac23 (H2A clustered histone 23)
- H2ac4 (H2A clustered histone 4)
- Hs3st4 (heparan sulfate (glucosamine) 3-O-sulfotransferase 4)
- Irx1 (Iroquois homeobox 1)
- Irx2 (Iroquois homeobox 2)
- Ldb2 (LIM domain binding 2)
- Ociad2 (OCIA domain containing 2)
- Oxr1 (oxidation resistance 1)
- Pcdh11x (protocadherin 11 X-linked)
- Ptx3 (pentraxin related gene)
- S100a16 (S100 calcium binding protein A16)
- Stx3 (syntaxin 3)
- Tenm4 (teneurin transmembrane protein 4)
- Tmem53 (transmembrane protein 53)
- Tmem98 (transmembrane protein 98)
